Set: CHEMBL-374350
Species: Homo sapiens
Database: Harmonizome dataset LINCS L1000 CMAP Chemical Perturbation Consensus Signatures
Set type: small molecule perturbation
Association: gene-small molecule associations by differential expression of gene following small molecule perturbation
Measurement: gene expression by L1000 assay

Increased expression (1):
- INSIG1 (insulin induced gene 1)
